Gene set: Cromoglicic-Acid
Species: Homo sapiens
Database: Enrichr library LINCS L1000 Chem Pert Consensus Sigs
Set type: genes differentially expressed after treatment with a drug or compound
Resource: https://maayanlab.cloud/sigcom-lincs/#/Download

Up-regulated or higher (248):
A2M, ACSL5, ACSM3, ADAM28, ADD3, ADGRE1, ADIRF, AHCY, AHNAK, ALDH8A1, ALDOB, AMACR, ANXA1, AOC1, APOC2, APOD, AQP9, ASRGL1, AZGP1, AZIN1, AZU1, BASP1, BIK, BMP4, BTK,
BUB3, CALB1, CASP2, CCDC47, CCNF, CD302, CDC42, CDC42SE1, CDH2, CFD, CGA, CHCHD7, CHL1, CIAO3, CLDN10, CLEC11A, CLU, CNOT4, COG7, COL4A5, COX7B, CP, CPS1, CPSF1, CRABP2,
CST3, CX3CR1, CXCL1, CXCL12, CXCL6, CXCL8, CYFIP1, DACH1, DACT1, DAXX, DEFB1, DEPTOR, DLK1, DLST, DPY19L1, DUSP2, DYNC1I1, EDN3, EFCAB11, EFHD1, EFHD2, EIF2S3, EIF5, EIF5A, ELANE,
ELF3, ESR1, ETNPPL, FABP1, FABP5, FAM171A1, FAR2, FGFR3, FKBP10, FKBP9, FLT3, FOXC1, FOXL2, FTO, FUS, GABRP, GAD1, GATM, GLIPR1, GLUD1, GPM6B, GRAMD1C, GREB1, HAL, HAT1,
HMGA1, HMGCS2, HNRNPL, HSD11B1, HSPA2, HTRA1, ID4, IFITM1, IFITM2, IGFBP2, IMPDH2, IRX5, ITGB1BP1, KLK10, KLK11, KLK6, KLK7, KRT23, KRT5, LCN2, LDHB, LGALS1, LMNB1, LMO2, LSM5,
LYN, MAOB, MAP2K6, MAP7, MGP, MMP7, MRPS16, MS4A3, MSMB, MSX1, MUC16, MYB, MYH11, MYLK, MYRF, MYRIP, NAT1, NAV3, NDRG2, NEFH, NEK4, NES, NPAS2, NPDC1, NPR3,
NPRL2, NR1H3, NR2F1, NR2F2, NRGN, NRIP3, NTS, OLFM4, OLIG2, PABPC4, PAEP, PCCA, PDGFRA, PF4, PIK3C2B, PLAT, PLAUR, PLEK, PLK1, PLPPR1, PLTP, PPBP, PPIH, PRKCA, PROM1,
PRPF4, PRSS21, PRTN3, PTCH1, PTGDS, PTN, PTPRD, PTX3, PUF60, QPCT, RAB13, RAD54B, RARRES1, RCN1, RIPK2, RNASE2, RNASET2, RNF167, RPS26, S100A11, SATB2, SCRG1, SELENOP, SERPINA3, SERPINE2,
SFPQ, SLC12A2, SLC14A1, SLC15A2, SLC22A4, SLC2A5, SLC39A8, SLC44A4, SLC47A1, SLC5A6, SLC6A1, SLCO1B3, SLIRP, SORBS3, SORD, SORL1, SPINK1, SPINK2, SPON2, SPRR3, SRC, SRGN, STAR, STUB1, STXBP2,
SYT1, TARBP1, TARP, TBXA2R, TCN1, TF, TFPI, TIMP1, TLR4, TM9SF3, TNFAIP2, TNFAIP3, TPM2, TPRKB, TSPAN5, TXNDC9, UBE2C, UGT2B15, UGT2B28, UQCRB, VCL, WFDC1, ZDHHC6

Down-regulated or lower (245):
RBCK1, NFATC3, PFKP, SOCS1, CADM1, ADH1B, SOCS2, KCNS3, UAP1, KCNK3, CREB1, RFTN1, ANXA3, S100A14, AKR1C2, TPM3, TIMP3, JCHAIN, PMM2, SYNC, TNNI2, FCGR2B, AMDHD2, PSMD2, APOLD1,
FGL2, PELI1, ATP8A1, ANK2, SNX5, ASNS, KLHL41, MB, SPINK5, CHRDL1, PIGB, CITED2, ATP2A2, RETREG1, PLA2G4C, HK2, HSPA6, STAM, TNNI1, TYMS, CHRNA3, NVL, CTNND1, AHCYL2, FXYD3,
PXN, CSRP3, CDH1, MMP2, TNNC1, MOXD1, DHDDS, L1CAM, SPRR1B, MYL2, GSE1, TRIB3, SCD5, LIMCH1, FHL1, DEGS1, ACTA1, EGFL6, MARCO, CLEC4A, LY6E, BMP2, RET, MN1, APBB2,
EHBP1, ACSL1, RRAS2, AOC3, SFTPD, DUSP1, ITPR3, AKAP9, INSM1, CAV1, PLEKHM1, TMEM41B, DYRK3, ANOS1, ADAMTSL3, PLK2, PKP1, GADD45A, SFTPB, CAV2, TTN, ADIPOQ, FADS2, LPL, ISG15,
EML1, ASPN, SEC24D, SLC39A14, PLS3, NXN, CDK2AP1, ARMCX1, COQ8A, TSPAN9, FN1, DDX3Y, HOPX, CRYAB, POSTN, ABCG1, CCNB1, FABP4, OGFRL1, SH3BP4, CHAC1, EIF2AK3, DNAJB6, SIK1, PCNA,
SEC23B, PHTF2, PDLIM5, AKR1C1, KRT6A, MAOA, CYP4B1, CYP1B1, TCAP, IL32, BEX4, SPRR1A, MAPK6, KDM5D, SHMT2, CD40, USP13, PON3, ACKR3, MOB4, TESK1, F2RL1, CKM, DAPK1, PKIA,
EDEM1, EIF1AY, SLC19A2, CEACAM6, EXT1, REEP1, NSFL1C, CD163, PANK2, RSAD2, RAB38, INHBA, SRD5A1, ARPP19, GRK5, MYL1, HBEGF, FLRT3, MICAL2, FUT1, PRELP, SFTPA2, RGS1, NR4A2, AOPEP,
MYBPC1, STK39, PTTG1IP, CRISP3, DLC1, DDR2, YME1L1, TNXB, MYH2, LGALS3BP, PPP1R1A, LMO3, GREM1, TSPAN13, CCNG2, TACC2, MFAP5, CBS, ASS1, ALOX5, TMEM230, FGFBP1, PAPSS2, PLN, ADGRF5,
TNNC2, MX1, MYOT, CLIC5, JAG1, PDE4DIP, TIMM9, CD9, RPS4Y1, THBS4, TES, EEF1A2, BTBD3, CXCL11, LOX, PTP4A3, POLR2I, SNRPB, PLEKHO1, MYBPC2, GCH1, ENPP1, OPTN, CLEC7A, GLS,
MTUS1, DUOX1, FKBP1B, DSP, SOX11, DNAJA3, IARS2, GPX3, LY96, MEST, NEDD9, HSPB7, ARG2, IVNS1ABP, ATP2A1, SLN, ARNT2, WSB2, BIRC3, CD55
